# MEIOC

Organism: Homo sapiens
Source: Harmonizome dataset CM4AI KOLF21J CRISPRi Gene Perturbation Atlas
Set type: gene perturbation
Association: gene-gene perturbation associations by differential expression of gene A following perturbation of gene B
Measurement: gene expression by RNA-seq

meiosis specific with coiled-coil domain (NCBI Entrez Gene Database, 284071)

Increased expression (265):
LGALS7B, HTR4, GLB1L2, MEOX2, CSAG1, CTRL, ZNF214, ERICH6, HAUS7, REN, JSRP1, C3, CSPG4, DGAT2L6, HGD, GJB5, AMBP, MST1R, PCDHA2, VIT, KIF19, AIPL1, INSL6, RIN1, NMBR,
TRIM72, CHRNB2, ATP1A4, SPINT3, CLDN22, GABRA1, ASB17, NPFF, DAPP1, LYVE1, SULT1A4, XCL1, SLC10A6, ABCA5, SPHK1, OR4D9, PLK5, COX8C, HNF1B, KLLN, SPINK14, SLC39A12, CRYGB, GNAT3, MCOLN3,
CPB2, BLNK, KHDC3L, GCKR, IL1R2, OR5AR1, LCN15, ASB9, PSCA, OR52E5, GSTM5, TFPI, SIX6, HLX, HRH4, FAM187B, ELF4, OLAH, LIX1, PDE6C, ANXA10, SIX1, SRL, NRN1, RAB44,
HDC, RLBP1, ATP13A5, SPSB3, ELAVL4, IRF5, P2RY2, IL5RA, NAPSA, ENAM, PCDHB6, MIIP, SLC35G5, OR2L2, SERPINA12, CNTNAP4, RASAL3, OR10A6, OR10A4, FGL1, NXPH3, CABP4, EQTN, MAP3K7CL, ZNF503,
ADAMTS9, USP26, KNG1, SERPINA11, SLC46A2, NPIPB9, SLC25A41, CT55, IHO1, MAB21L1, CCDC24, TBXA2R, LMOD2, LIME1, THBD, COL6A5, TTC16, KLK4, AKNAD1, PKDREJ, VXN, CTAGE15, CERKL, POF1B, NFILZ,
STPG3, GET4, SLC7A9, ADAM2, OAZ3, GLYATL1B, SHISAL2A, CITED1, PLA2G2D, CASQ1, CIMAP1D, ZPBP, FAM240C, BHLHA15, SPEGNB, PHACTR3, CFI, TYR, RGS8, LY96, ITGB2, SLC17A8, AMN, C20orf204, GNG5B,
SMIM45, DMRT1, CTSO, C17orf113, CHST5, TEKTIP1, DEFB134, PARVB, MFN1, PARP15, SYTL5, BIN2, CES4A, CIAO1, IRAG2, TMEM86A, PLN, EIF3CL, EMCN, BTBD19, HRK, ISLR2, ANKRD30A, GPRASP1, DRP2,
PKD2L1, PPP1R3G, HECW1, ZNF534, HAMP, PLEKHS1, DCAF12L2, ANGPTL8, BMX, ZMYND12, PALMD, GAB3, BRDT, CIROP, FCN3, C5AR2, NUTM2A, EPO, H3-5, RUFY4, PXT1, FAM241B, PRKG2, ELANE, COMMD9,
MUSTN1, NKPD1, ERAS, PLAAT3, DAZL, TMSB15C, LRRC14, GALNT17, PPFIA1, FBN1, DGAT2, METTL2A, HEY1, SCN2A, PAPOLA, KLHL1, WDTC1, RASL10B, SDK2, MRPL37, ZNF181, SLC35B1, USP39, NEBL, MACROD1,
ADCYAP1R1, AGER, DDX19B, ANKRD16, PTPN11, GTPBP6, EVI5L, SORBS2, KBTBD6, SOX4, KNDC1, AQP5, HUS1, NEURL1, FABP7, AFF1, FAM216A, DCPS, MKNK2, VDAC2, MRPL44, MSRB2, CAV1, CBX2, C12orf57,
MADD, DMAC2L, TTC7B, ELOVL4, NELFB, GNB1, MYO1B, RBMXL1, ATRAID, SLFNL1, ABHD3, KBTBD3, CNPY3, UQCR10, ZDHHC11

Decreased expression (121):
LINC02560, C17orf78, MAMSTR, PHEX, SEMA4F, IGFBP5, PDE6G, CFAP90, MS4A15, NALCN, SLC16A8, LOC114841035, PRSS36, CHD7, CDC73, PKD1L1, NEFH, NFE2, LEP, DHX33, EZH2, KISS1R, RALGAPA1, MCM7, RASA4B,
HJV, FAAP24, DOP1B, SEMA4G, IGSF23, FIBP, NPIPB8, PRKRIP1, MYH15, C1orf167, FIGN, ENPP3, RELL2, NOTO, SEC23A, PCDHGB3, CALHM6, ACOX2, SEC14L5, SEMG1, ZNF703, OR4D1, TTC22, NDNF, ADAM11,
APOC1, MMAA, CDHR2, BAIAP3, SYT7, RASL11A, NELL1, FBXO47, ARL6, ACKR3, PPL, ESF1, VPS51, CLP1, HAUS5, SYDE1, ATF6B, ANAPC5, NOXA1, DYNLT5, P4HA3, LRP11, PRDM10, NFIL3, ZNF572,
RARB, FBXO11, NUB1, IRAK2, PRPF8, LIMD2, CDC14B, SPRTN, ZNF425, TCF4, MTCL2, MAPK1, C1orf216, SENP8, PRR36, UBXN1, HEATR6, TSLIG3C, EFCAB6, GLYCTK, PDE1A, PPIL4, RSPH9, TP53I11, INTS4,
VCAN, ICAM3, MMP14, SYMPK, ATP5PO, PHF8, GABBR2, EIF4G3, NUDT22, QSOX2, HECA, ZNF449, SYNM, NRDC, SLCO6A1, MYRF, UBE2G2, CNKSR3, GCC2, HEATR5B, LSM11
